isometheptene-6524
Homo sapiens, Harmonizome dataset CMAP Signatures of Differentially Expressed Genes for Small Molecules

Set type: small molecule perturbation
Association: gene-small molecule associations by differential expression of gene following small molecule perturbation
Measurement: gene expression by microarray

Increased expression (99):
- ABHD2 (abhydrolase domain containing 2, acylglycerol lipase)
- ALDH1L1 (aldehyde dehydrogenase 1 family member L1)
- AMPD3 (adenosine monophosphate deaminase 3)
- ARHGEF1 (Rho guanine nucleotide exchange factor 1)
- ARHGEF17 (Rho guanine nucleotide exchange factor 17)
- BTF3P11 (basic transcription factor 3 pseudogene 11)
- CA4 (carbonic anhydrase 4)
- CACNB2 (calcium voltage-gated channel auxiliary subunit beta 2)
- CALD1 (caldesmon 1)
- CAMK2G (calcium/calmodulin dependent protein kinase II gamma)
- CHRM3 (cholinergic receptor muscarinic 3)
- CHRND (cholinergic receptor nicotinic delta subunit)
- CIB2 (calcium and integrin binding family member 2)
- CNTNAP1 (contactin associated protein 1)
- COLGALT2 (collagen beta(1-O)galactosyltransferase 2)
- CPLANE1 (ciliogenesis and planar polarity effector complex subunit 1)
- CRISP2 (cysteine rich secretory protein 2)
- CSPP1 (centrosome and spindle pole associated protein 1)
- CTDP1 (CTD phosphatase 1)
- CTNNA1 (catenin alpha 1)
- DESI2 (desumoylating isopeptidase 2)
- EDA (ectodysplasin A)
- EFNA3 (ephrin A3)
- ELOVL5 (ELOVL fatty acid elongase 5)
- FGF17 (fibroblast growth factor 17)
- FHL1 (four and a half LIM domains 1)
- GALC (galactosylceramidase)
- GAP43 (growth associated protein 43)
- GAS6 (growth arrest specific 6)
- GNAQ (G protein subunit alpha q)
- GREM1 (gremlin 1, DAN family BMP antagonist)
- GSTM5 (glutathione S-transferase mu 5)
- HDAC11 (histone deacetylase 11)
- HIPK3 (homeodomain interacting protein kinase 3)
- HTR1B (5-hydroxytryptamine receptor 1B)
- HTR1F (5-hydroxytryptamine receptor 1F)
- HTR2A (5-hydroxytryptamine receptor 2A)
- IL16 (interleukin 16)
- INCENP (inner centromere protein)
- INPP4A (inositol polyphosphate-4-phosphatase type I A)
- KCNG1 (potassium voltage-gated channel modifier subfamily G member 1)
- KCNH2 (potassium voltage-gated channel subfamily H member 2)
- KCNJ15 (potassium inwardly rectifying channel subfamily J member 15)
- LAMA4 (laminin subunit alpha 4)
- LMF2 (lipase maturation factor 2)
- LRRN3 (leucine rich repeat neuronal 3)
- MAP2K5 (mitogen-activated protein kinase kinase 5)
- MAX (MYC associated transcriptional regulator X)
- MRM1 (mitochondrial rRNA methyltransferase 1)
- MSI1 (musashi RNA binding protein 1)
- MYH7 (myosin heavy chain 7)
- NDUFA5 (NADH:ubiquinone oxidoreductase subunit A5)
- NLE1 (notchless homolog 1)
- NMBR (neuromedin B receptor)
- NME5 (NME/NM23 family member 5)
- NRIP3 (nuclear receptor interacting protein 3)
- NRN1 (neuritin 1)
- NRP2 (neuropilin 2)
- NT5DC3 (5'-nucleotidase domain containing 3)
- OLFM1 (olfactomedin 1)
- OPA3 (outer mitochondrial membrane lipid metabolism regulator OPA3)
- PDPR (pyruvate dehydrogenase phosphatase regulatory subunit)
- PGGHG (protein-glucosylgalactosylhydroxylysine glucosidase)
- PIK3IP1 (phosphoinositide-3-kinase interacting protein 1)
- PMS2P2 (PMS1 homolog 2, mismatch repair system component pseudogene 2)
- PPIL2 (peptidylprolyl isomerase like 2)
- PRY (PTPN13 like Y-linked)
- PSD3 (pleckstrin and Sec7 domain containing 3)
- PSMD5 (proteasome 26S subunit, non-ATPase 5)
- PTPRU (protein tyrosine phosphatase receptor type U)
- RASSF8 (Ras association domain family member 8)
- RBFA (ribosome binding factor A)
- RCN3 (reticulocalbin 3)
- RELB (RELB proto-oncogene, NF-kB subunit)
- RNASE1 (ribonuclease A family member 1, pancreatic)
- RPL35A (ribosomal protein L35a)
- SBF1 (SET binding factor 1)
- SEC14L2 (SEC14 like lipid binding 2)
- SIK3 (SIK family kinase 3)
- SLC17A4 (solute carrier family 17 member 4)
- SLC24A3 (solute carrier family 24 member 3)
- SLC67A1-AS (SLC67A1 antisense RNA)
- SNCA (synuclein alpha)
- STX7 (syntaxin 7)
- TAL1 (TAL bHLH transcription factor 1, erythroid differentiation factor)
- TBR1 (T-box brain transcription factor 1)
- TLN1 (talin 1)
- TPMT (thiopurine S-methyltransferase)
- VAMP2 (vesicle associated membrane protein 2)
- WIPF1 (WAS/WASL interacting protein family member 1)
- WNT7A (Wnt family member 7A)
- WSB1 (WD repeat and SOCS box containing 1)
- XRCC4 (X-ray repair cross complementing 4)
- XYLB (xylulokinase)
- ZBTB48 (zinc finger and BTB domain containing 48)
- ZFP36L2 (ZFP36 like 2 zinc finger CCCH-type)
- ZMYND8 (zinc finger MYND-type containing 8)
- ZNF277 (zinc finger protein 277)
- ZNF710 (zinc finger protein 710)

Decreased expression (97):
- ABCA7 (ATP binding cassette subfamily A member 7)
- ACTG2 (actin gamma 2, smooth muscle)
- ADCY7 (adenylate cyclase 7)
- AFAP1 (actin filament associated protein 1)
- APLP1 (amyloid beta precursor like protein 1)
- ATAD5 (ATPase family AAA domain containing 5)
- ATP11B (ATPase phospholipid transporting 11B (putative))
- ATP8B2 (ATPase phospholipid transporting 8B2)
- BCORL1 (BCL6 corepressor like 1)
- C5AR2 (complement C5a receptor 2)
- CACNG1 (calcium voltage-gated channel auxiliary subunit gamma 1)
- CCDC69 (coiled-coil domain containing 69)
- CD82 (CD82 molecule)
- CDH10 (cadherin 10)
- CGA (glycoprotein hormones, alpha polypeptide)
- CLCN5 (Cl-/H+ antiporter 5)
- COX6A2 (cytochrome c oxidase subunit 6A2)
- CRELD1 (CRELD disulfide isomerase 1)
- CRLF1 (cytokine receptor like factor 1)
- CYP26A1 (cytochrome P450 family 26 subfamily A member 1)
- CYP4F11 (cytochrome P450 family 4 subfamily F member 11)
- CYP7B1 (cytochrome P450 family 7 subfamily B member 1)
- DDIT3 (DNA damage inducible transcript 3)
- DNAJB2 (DnaJ heat shock protein family (Hsp40) member B2)
- EAF2 (ELL associated factor 2)
- EDAR (ectodysplasin A receptor)
- FKBP1B (FKBP prolyl isomerase 1B)
- FKBPL (FKBP prolyl isomerase like)
- FMO4 (flavin containing dimethylaniline monoxygenase 4)
- FOXN2 (forkhead box N2)
- FSD1 (fibronectin type III and SPRY domain containing 1)
- GALT (galactose-1-phosphate uridylyltransferase)
- GATB (glutamyl-tRNA amidotransferase subunit B)
- GPATCH3 (G-patch domain containing 3)
- GPR3 (G protein-coupled receptor 3)
- GTF2I (general transcription factor IIi)
- GTF3C5 (general transcription factor IIIC subunit 5)
- IL17RA (interleukin 17 receptor A)
- IL4R (interleukin 4 receptor)
- KCNS1 (potassium voltage-gated channel modifier subfamily S member 1)
- KHDRBS2 (KH RNA binding domain containing, signal transduction associated 2)
- KLHL25 (kelch like family member 25)
- KLHL28 (kelch like family member 28)
- LIME1 (Lck interacting transmembrane adaptor 1)
- LIN7B (lin-7 cell polarity scaffold B)
- LRIG1 (leucine rich repeats and immunoglobulin like domains 1)
- LTBP2 (latent transforming growth factor beta binding protein 2)
- LYPD1 (LY6/PLAUR domain containing 1)
- MACF1 (microtubule actin crosslinking factor 1)
- MAFG (MAF bZIP transcription factor G)
- MAP3K1 (mitogen-activated protein kinase kinase kinase 1)
- MBTPS2 (membrane bound transcription factor peptidase, site 2)
- MCOLN3 (mucolipin TRP cation channel 3)
- MECR (mitochondrial trans-2-enoyl-CoA reductase)
- METTL16 (methyltransferase 16, RNA N6-adenosine)
- MRPL2 (mitochondrial ribosomal protein L2)
- MT1HL1 (metallothionein 1H like 1)
- MTA2 (metastasis associated 1 family member 2)
- NEAT1 (nuclear paraspeckle assembly transcript 1)
- NOL12 (nucleolar protein 12)
- NPIPB15 (nuclear pore complex interacting protein family member B15)
- NPM3 (nucleophosmin/nucleoplasmin 3)
- NPY5R (neuropeptide Y receptor Y5)
- PCK1 (phosphoenolpyruvate carboxykinase 1)
- PDE6B (phosphodiesterase 6B)
- PDE8B (phosphodiesterase 8B)
- PDGFD (platelet derived growth factor D)
- PDK1 (pyruvate dehydrogenase kinase 1)
- PEX26 (peroxisomal biogenesis factor 26)
- PITX2 (paired like homeodomain 2)
- RGS2 (regulator of G protein signaling 2)
- RHBG (Rh family B glycoprotein)
- RHPN1-AS1 (RHPN1 antisense RNA 1)
- RNF122 (ring finger protein 122)
- RPGRIP1L (RPGRIP1 like)
- SAMHD1 (SAM and HD domain containing deoxynucleoside triphosphate triphosphohydrolase 1)
- SAV1 (salvador family WW domain containing protein 1)
- SEMA4A (semaphorin 4A)
- SLC26A6 (solute carrier family 26 member 6)
- SMPD2 (sphingomyelin phosphodiesterase 2)
- SMPDL3B (sphingomyelin phosphodiesterase acid like 3B)
- STK16 (serine/threonine kinase 16)
- TCHH (trichohyalin)
- TGFB1I1 (transforming growth factor beta 1 induced transcript 1)
- TMEM120B (transmembrane protein 120B)
- TMEM254 (transmembrane protein 254)
- TPST2 (tyrosylprotein sulfotransferase 2)
- TRAIP (TRAF interacting protein)
- TRIM25 (tripartite motif containing 25)
- TTBK2 (tau tubulin kinase 2)
- VEZT (vezatin, adherens junctions transmembrane protein)
- VPS9D1 (VPS9 domain containing 1)
- ZBTB22 (zinc finger and BTB domain containing 22)
- ZNF350 (zinc finger protein 350)
- ZNF442 (zinc finger protein 442)
- ZNF516 (zinc finger protein 516)
- ZNF750 (zinc finger protein 750)
